Organism: Mus musculus
Source: Enrichr library RNAseq Automatic GEO Signatures Mouse
Set type: genes differentially expressed between conditions of a GEO RNA-seq study

Up-regulated or higher (250):
Kcnk4, Htra3, Rasa4, Sec16b, Gm17229, Ap5z1, Zbed6, Zfp335, Prdm15, Ap3d1, Surf2, Psd2, Ttll4, Gria1, Ehmt1, Pcsk7, B430305J03Rik, Gm12481, Gstt2, Catip, Loxl3, Gm7162, Szt2, Mthfsd, Gm7887,
Rhbdf1, Dnah7b, Mettl26, Pkd1, Herc2, Pid1, Dchs1, Hdac10, Ccnl2, Igf2r, Zfp511, Mrgprf, Safb2, Gm20605, Ccdc141, Nktr, Gm17022, Hectd4, Mau2, Gm19065, Atp2a3, Usp48, Nphp3, Zfp523, Zkscan3,
Rpl14-ps1, Piezo1, E4f1, Dync1h1, Stx5a, Dennd3, Fgfr3-ps, Slc2a4rg-ps, Rsrp1, Adam1a, Sympk, Akap8l, Rbm5, Rtel1, Mrpl23, Trmt13, Mroh1, Neurl4, Mapk8ip3, Ttll3, Dalrd3, Drc10, Sec61a2, Pnpla6, Rnf123,
Abca3, Mms19, Brf1, Leng8, Pck2, Ramp1, Eml3, Ankrd39, Rsph9, Zgpat, Pin4-ps, Xrcc3, Sugp2, Chrdl2, Abcc10, Edc4, Bnip3l-ps, Eif2ak4, Prop1, Atg16l1, Trrap, Borcs8, Gm15427, Stk25, Slc9a8,
Itgb2l, Ptger1, Gm5884, Arfgap1, A730061H03Rik, Spock2, Zswim8, Gm15725, Gm17970, Uckl1, Ift54, Plxna3, Lrrc45, Fer1l4, Ern2, Chrd, Nphs1, Itga10, 2610005L07Rik, Lama2, Yeats2, Rpl36, Gm4849, Gm4617, Ttll10,
Anxa11, Sfi1, Gm9830, Dcun1d2, Adcy6, Lrrc71, Ankrd10, Pgam1-ps2, D930048N14Rik, Tle2, Aox3, Sfswap, Gcn1, Dnase1, Cep250, Lama5, Lamb2, Gon4l, Ss18l1, Spaca6, A4galt, Appl2, Nisch, Wdr24, Fbxl18,
Ddx41, Tsc1, Myo9b, Zfp142, Clcf1, Smoc2, Sspo, Tfip11, Stard9, AC149090.1, Tenm3, Cdk5rap2, Rps18, Tubgcp6, Rptor, Tnxb, Ccnt2, Tyk2, Thbs3, Tor1b, Dus3l, Gm10241, Uba52, Gpr161, Spaca4,
Rpl17-ps5, Dynlt1b, Zzef1, Zdhhc1, Gfus, P2rx6, Dhx30, Gm16574, Gm10146, Adam33, Sppl2b, Cacna1g, Wdr90, Gm9821, Shfl, Pisd-ps1, Trpm4, Snrnp70, Flnb, Galnt15, Mxra8, Med12, Ccdc28b, Slc22a8, Slc26a11,
Flcn, Wdfy1, Aqp1, Tpcn2, Qtrt1, Npcd, Dop1b, Ankrd16, Ip6k2, Gm4149, Slc9b2, Wdr81, Slc17a9, Dynlt1c, Rpl37rt, Slc25a27, Tmed2b, Zfp276, Emilin1, Adcy9, Ctla2a, Tmem181b-ps, Ryr3, Ptgis, Pdzrn4,
Rpl36-ps12, Katnip, Acrbp, Plekhf1, Lrp1, Gm8741, Gm26931, Inmt, 4933407L21Rik, Olfml3, Col4a6, Cacna1d, Dgkq, Rps15a-ps6, Pank4, Tbc1d9b, Dvl1, Rps12, Tctn1, Klhl17, Zbtb40, Tmc6, Ikbkb, Ctdsp2-ps, Hmgcs2

Down-regulated or lower (250):
Acsl3, Actr10, Adgrg2, Aktip, Amd1, Ankrd13c, Ap3s1, Arfip1, Arl5a, Arpp19, Atad1, Atn1, Atp6-ps, Bag3, Bcl7c, Bmpr2, Bpnt2, Btf3l4, Btg3, Bzw1, C1d, Ca13, Cacybp, Carnmt1, Cbx3,
Ccdc122, Cdc50a, Cenpk, Cers3, Cetn2, Cetn3, Cggbp1, Chchd2, Cnih1, Cnot6l, Cox20, Cpeb2, Csnk1a1, Cul3, Dazap1, Dck, Dek, Denr, Dipk2a, Ect2, Efcab15, Efnb1, Ei24, Eid1, Eif1,
Eif3j1, Eif4e, Eloc, Emd, Epn1, Erf, Exosc6, Fam199x, Fam241a, Fam8a1, Fbxo45, Fundc1, Fyttd1, Fzd6, Gatad1, Ggh, Gm11225, Gm13092, Gm14017, Gm16199, GM17349, Gm20481, Gm21596, Gm2541, GM26602,
Gm28438, Gm28661, Gm5641, Gm6286, Gm9790, Gm9797, Gm9892, Gmnn, Gmps, Gng5, Gpbp1, Gsk3a, H3f3b, Hat1, Hcfc1r1, Hdac2, Hdgf, Hells, Hnrnpa3, Hnrnpf, Hnrnph2, Hnrnpk, Hsdl2, Hycc2, Ids,
Ifrd1, Bri3, Kdelr1, Khsrp, Kif20b, Kpna4, Kras, Krcc1, Lgals3, Lgalsl, Lin7c, Lypla2, Mapre1, Marcks, Med19, Mmgt1, Mob1b, Mphosph10, Mphosph6, Mreg, Mrfap1, Mrpl40, mt-Nd6, Mycbp, Naa50,
Nabp2, Naf1, Ncapg2, Ndc1, Nebl, Net1, Nfix, Nt5c3, Nudt4, Ola1, Pafah1b2, Pbx2, Pcnp, Plaa, Pomp, Ppm1b, Ppp1cb, Ppp1r2, Ppp2r2a, Ppp3r1, Ppp6c, Prrc2a, Psmc6, Psme3, Pspc1,
Ptbp3, Ptges3, Ptpn4, Purb, Rab10, Rab14, Rab18, Rab5a, Rad21, Rad23b, Rala, Ramac, Rap1a, Rap2b, Rarg, Rb1, Rbm3, Rbx1, Rheb, Rhoa, Rnf11, Rnf217, Rpe, Rpf2, Rps12-ps10,
Rps15a-ps7, Rpsa-ps10, Rwdd1, Samd1, Sarnp, Scand1, Scel, Scoc, Selenof, Selenot, Septin7, Serpinb10, Set, Sf3a2, Sf3b4, Sh3bp1, Slc71a2, Smarca5, Smc2, Smndc1, Snrpd1, Sox7, Spast, Spg21, Srsf10,
Ssb, Ssbp3, Stmn1, Strap, Stx12, Sub1, Sumo1, Sumo2, Suz12, Syap1, Syncrip, Taf13, Tcea1, Tceal8, Tfap2a, Tm2d1, Tmem33, Tmem65, Tmem69, Tmsb10, Tomm6, Tomm70a, Top2b, Tpt1-ps3, Txnl1,
Ube2d2a, Ube2d3, Ube2e3, Ube2l3, Ube2m, Ube2v2, Ubqln1, Ugcg, Ugp2, Uqcrb, Usp1, Utp18, Vma21, Vps26a, Vrk2, Wbp2, Wnt10a, Yeats4, Yipf4, Zbtb41, Zbtb7a, Zdhhc9, Zfp36l2, Zfp385a, Zfp703

Set: Rna Total Vagina 6J GSE122591 1
Study: GSE122591
